# BD-22-KS33_1uM

Organism: Homo sapiens
Source: Harmonizome dataset NIBR DRUG-seq U2OS MoA Box Gene Expression Profiles
Set type: drug perturbation
Association: gene-drug perturbation associations by differential expression of gene following drug perturbation
Measurement: gene expression by RNA-seq

Dose=1uM, Aptazapine, ADRA2A antagonist targeting ADRA2A (Novartis, 51355)

Increased expression (20):
LGALS3BP, KRT81, CSNK2B, TIMM50, GPS1, APRT, LSM7, NAXE, RHOG, AP2S1, SSR4, HSPB1, RPL35, M6PR, CALU, PFN1, BAG6, LINC02762, CST3, CTSD

Decreased expression (11):
- NME1-NME2 (NME1-NME2 readthrough)
- ANAPC11 (anaphase promoting complex subunit 11)
- AP5S1 (adaptor related protein complex 5 subunit sigma 1)
- EHMT1 (euchromatic histone lysine methyltransferase 1)
- SLC52A2 (solute carrier family 52 member 2)
- UQCRH (ubiquinol-cytochrome c reductase hinge protein)
- SFT2D3 (SFT2 domain containing 3)
- TBCCD1 (TBCC domain containing 1)
- COA5 (cytochrome c oxidase assembly factor 5)
- RPL30 (ribosomal protein L30)
- ARHGEF18 (Rho/Rac guanine nucleotide exchange factor 18)

Link: https://pubchem.ncbi.nlm.nih.gov/compound/51355
